Organism: Homo sapiens
Source: Enrichr library LINCS L1000 Chem Pert
Set type: genes differentially expressed after treatment with a drug or compound
Resource: https://clue.io/

Up-regulated or higher (88):
CROCCP3, APMAP, ZNF821, ITGA10, GZMK, ID4, POLR1HASP, SASH3, DNTTIP2, BMP3, ZRSR2, CTRB2, KIR3DL1, ITCH, HLA-DRA, ATP6V0C, APOOL, ZNHIT6, DIPK2B, MAPKBP1, ZNHIT3, NTRK2, NRSN2, ZSCAN16, CENPN,
ZKSCAN4, DCAF11, KRT4, NOP14-AS1, EIF4B, CDC14B, ZNF862, ATP6V0E1, HUNK, CLASP2, ASAP2, AAK1, APOE, TNFRSF25, ZSCAN12, ZNHIT1, EPOR, AKR7A3, ZZEF1, ZP2, ZNF787, GPRASP3, ARHGEF6, NR3C2, WASHC3,
ENPP1, ZNHIT2, TBC1D1, ZNRF4, HBB, DGKE, ADRA1A, NPHS1, CHRNA2, DGUOK, TGM2, ZNF783, ZNF83, PRPF18, ATP6V0A1, SMC3, GABRP, ANXA2P2, AKAP13, ARTN, ZPBP, LPCAT4, ABCE1, ANAPC5, KCNQ1,
DECR2, NR3C1, RPAIN, KCNA2, IL16, CDC27, ZNF79, ZYX, ITIH3, ZNF839, TJP1, NRF1, EIF3J

Down-regulated or lower (157):
HIKESHI, AUH, ACOX3, CUL4B, DMAC2L, CTRL, DNAL4, FBXL12, CYP27B1, TMCO1, DNAJC4, HCG4, RAB3GAP1, JADE2, CYP4F11, DMP1, CNIH1, CYP4A11, SH3BP5, NOSIP, ADAM10, EED, COL4A3, SYPL1, OXA1L,
DNALI1, ADH5, NUS1P3, ITGB3BP, SMNDC1, CENPC, DSN1, SESN1, FOXC2, HOXD11, C5, CCHCR1, NENF, EML3, BNIP3L, HROB, FTCD, GNA12, RAD9A, CALM3, C3, FOXG1, SLC19A4P, ASB1, NALF2,
DSCR4, INPP1, COL11A2, RPL18, ADRB2, MELK, AICDA, DLEC1, CLEC16A, HDGFL3, CD86, CTBP2, ELAC1, GNPDA1, ARL4D, FAIM, TP53BP1, CLK4, UFM1, TOMM70, CCDC59, HAND2, ATP8B4, HFE, SOX11,
CCN2, ARRB2, RECK, PTPRK, COPS8, MAPKAPK2, MNAT1, KLHL21, SORBS3, CCT6B, AP1M2, ABCD2, UBQLN2, KIF5C, HSPH1, CADM4, ICAM1, GLI2, TSPAN6, PSIP1, BLMH, ELF5, ADAM11, DCTD, DNAI2,
GET1, CTF1, EIF4A1, FKBP4, GAS2L1, AAGAB, FGFR2, DSG2, LYRM1, STAT3, ASMTL-AS1, KXD1, AKT3, ALX3, CASP3, GTF2E2, CHRNA5, BRD4, COPS7B, ARIH2, DPYD, ARHGAP25, DAXX, DEGS1, C6orf120,
EIF2B1, RFX5, C11orf71, FBXL6, BCR, CLDN11, DNAJC1, NNT, JMJD6, PHGDH, CARMIL1, ACRV1, TWF2, ARID5B, CREBBP, MAP2K5, APBA1, CTSD, ARMCX6, ZNF586, PRCP, KHDC4, CCR9, CAPRIN1, RFC2,
CHD7, GNAS, KIF14, AUP1, PSMD2, PLXNA1, STAT5B

Gene set: CPC004 HA1E 6H-ro 31-8220 mesylate-10.0
